Organism: Homo sapiens
Source: Harmonizome dataset LINCS L1000 CMAP CRISPR Knockout Consensus Signatures
Set type: gene perturbation
Association: gene-gene associations by differential expression of gene A following perturbation of gene B
Measurement: gene expression by L1000 assay

Increased expression (250):
LXN, SLC5A6, GREB1, SMC1A, STEAP1, SPOCK1, RARRES1, TFF1, SRPX, SPARC, PLAT, MYBPC1, SCD, CXCL12, ANXA6, TMEM158, XIC, CEMIP, KCNJ16, MSMB, PRKCA, NCAPD3, AKT3, DLK1, ELOVL5,
ZBTB18, AHCY, OLFM4, THBS1, SERPINF1, PDZRN3, CD200, ALDH1A2, KLK3, CCNG1, IGFBP5, SORD, ZBTB20, SVIL, NTS, TFPI2, ACTN2, ACP3, IFI6, KLK2, ATP8B1, ADO, PLN, NEFH, COQ8A,
LDB3, CEP15, NPY, ACTA2, DCXR, MARCKSL1, CSGALNACT1, ENPP1, ABHD2, ATP6V1D, FHL1, CD38, TOB1, LSM5, GLB1L2, HNMT, COG7, GMPR, DPYSL3, FKBP14, RGS4, DKK1, SFRP1, GPR137B, CNIH1,
NID2, IDH2, PADI2, ZCCHC24, TARP, OAT, VCAN, WASHC4, PDLIM3, SLC16A4, TIMM8B, ARMCX1, REG3A, LDHB, NBL1, ISG15, LRP4, APOD, HMGB3, PTPRD, PAGE4, THYN1, CDH1, PRDX3, TMEM35A,
REG1B, G3BP1, GNG4, C14orf132, SPRED2, SELL, SEMA5A, METRN, ADI1, PDE4B, SNCA, GLUD1, RNF144A, NHS, PCYOX1L, ALDH4A1, ADGRG6, ARHGAP6, SEC23A, NKX2-2, LGALS1, DES, ZNF652, ABCC4, RPS17,
CALD1, PCCA, C1QBP, AKAP7, SLC25A15, FAR2, ROBO1, RPS27L, PARM1, NOTCH2NLA, ATP10B, IFT25, RRAGA, TIMM22, JPT2, NUDT11, ADCY1, FAXDC2, STC1, MAP3K5, TBX3, UBB, GPA33, SPON2, RALB,
C1orf54, CETN2, AGPAT5, PTTG1, CDH2, RDH11, PEX11A, WFDC1, NME4, RGS10, DHTKD1, PLGRKT, SLC25A37, DEFA6, NKX3-1, SUCLG2, ECI2, NDN, TMEM38B, KCNN2, MXRA7, ZNF721, ITGAV, SNAP25, GPRASP1,
ADAM19, PRDX4, CYP1B1, TSPAN7, AOC1, AP1S2, CKS2, GPRC5B, ACAT1, PLOD2, SFRP4, FKBP3, COX7B, DNTT, RCAN1, SAMD4A, GOLGA8H, LEFTY1, ATP1A2, S100A10, ELOVL2, NR2F2, FAM111A, SLC6A1, GTF2H5,
JAK2, PCP4, OGN, F12, PUDP, GALNT11, SYNM, GYPC, DIPK1A, LONP2, TCEAL2, NES, SERPINA3, ATRAID, CSE1L, DEFA5, GPX1, DIAPH2, IFIT1, LPAR6, GZMK, SDHD, TRIB2, SCD5, GPD1L,
NPIPB3, B4GALT6, HLA-DOB, AREG, SNAP91, SERPINE2, CUX2, CADPS2, OSBPL8, ZFP36L2, ACP5, FASN, SHTN1, EFNB3, MINPP1, ASRGL1, ADD3, LPXN, MAMLD1, LOXL2, UCHL1, E2F2, FADS1, IKBKE, CCL5

Decreased expression (250):
SSBP2, S100A2, KRT14, KRT16, KRT17, S100A8, SPRR1B, SLPI, AQP3, KDM5D, S100A9, TACSTD2, FAIM, PPL, KRT6A, CA12, DNAJA3, SERPINB5, PLBD1, CA2, KLF5, EIF1AY, AKR1B10, ACTN4, NEAT1,
HSPB1, TPM4, KRT6B, FOXD1, CHI3L1, KLF6, HSPA1A, COXFA4L2, PPP1R15A, BRD4, HMOX1, DDX3Y, KRT7, DCLK1, CYP4B1, MECOM, RPS4Y1, SPRR1A, AMDHD2, EZR, GAB2, BMP2, F13A1, CXADR, FABP4,
FOLR1, KRT23, TUBA4A, CD55, TMPRSS4, CLU, ASNS, MGLL, EGR1, SFN, HK2, KLK5, MVP, LAMB3, SULT1C2, RNPS1, MYC, SPRR2B, AKAP8, CLTB, CXCL14, SMAD7, MAP7, ADGRG2, CD163,
RFTN1, CSRP3, TYMP, BSG, TMEM45A, MIR22HG, DSG3, ITGA6, ZBTB35, CFH, EMP1, S100A12, BCL3, CD14, CRYAB, CDA, RNASE1, TPD52L1, ITGBL1, CREB1, CRCT1, EIF4G1, SLC39A8, SDC4, SCGB1D2,
ATF7IP, WDR7, PITX1, AUTS2, DSP, YTHDF1, RIT1, FRY, MAN2A1, CP, SLC38A1, RUNX3, AKR1C1, STAB1, SCGB2A2, KLF7, RRS1, PTPN2, DSG1, TM4SF1, MRPS30, ATF4, MYO6, GAREM1, RSRC2,
FIP1L1, CEBPG, MCM2, RGCC, FGFR1, GAL, TAF9, DENND1B, CLEC2B, IL32, SLC34A2, FABP5, MSL2, U2AF1, IL1RN, RGS13, TLE5, HSPA4L, CYB5A, ID1, AKR1C3, NFATC3, KRT5, CST6, NUCB1,
TNFRSF1A, ERBB3, AKR1C2, PCSK6, AURKB, PAWR, PPP4R1, MNAT1, SERPINB3, FAM110B, FARSA, SERPINB4, KLK7, DDX39A, SERPINB1, PRKD2, PERP, SCNN1A, HPGD, SERPING1, NAPA, PEG10, ABCG1, ZNF165, RAD23A,
SCEL, EIF5, BCAR3, CRISP3, SRSF10, ITPKC, PPFIA1, C1QB, VSIG4, CNPY3, BTG3, GADD45A, NECTIN2, IL18, NFKBIA, SERPINB2, LAPTM4B, EGLN3, DOCK9, AHNAK2, ZNF395, CEP70, NSFL1C, CRK, CASP8,
KLF4, ETHE1, CLCA2, FLRT3, C1RL, RABAC1, DNAJB2, HP, PI4KA, RHCG, C1QA, PMP22, ARHGDIB, ZNRD2, PHACTR2, LYPD3, SOCS1, SULT1A1, MET, JMJD6, CLEC3B, MAEA, LY6D, CD59, AMOTL2,
DNAJC2, PI3, POLDIP2, ANKRD12, CLIC5, RAB25, IL36G, SLC1A3, PSMF1, PSMD9, MARCHF6, ZNF91, SUSD6, APOBEC3A, ID3, NPC1, SOWAHC, EPHA2, ING2, SLC7A11, TOP6BL, FADS3, MMP7, TNIP1, DLGAP4

Set: CIBAR2
CBY1 interacting BAR domain containing 2 (NCBI Entrez Gene Database, 339145)
Link: https://ncbi.nlm.nih.gov/gene/339145
